Organism: Homo sapiens
Source: Harmonizome dataset Tahoe Therapeutics Tahoe 100M Perturbation Atlas
Set type: drug perturbation
Association: gene-drug perturbation associations by differential expression of gene following drug perturbation
Measurement: gene expression by RNA-seq

Increased expression (100):
- FNDC3B (fibronectin type III domain containing 3B)
- LOC112694756 (uncharaterized LOC112694756)
- LDHA (lactate dehydrogenase A)
- DST (dystonin)
- MACF1 (microtubule actin crosslinking factor 1)
- PKM (pyruvate kinase M1/2)
- TPT1 (tumor protein, translationally-controlled 1)
- ANGPTL4 (angiopoietin like 4)
- ITGA2 (integrin subunit alpha 2)
- ZBTB20 (zinc finger and BTB domain containing 20)
- NT5E (5'-nucleotidase ecto)
- TMSB10 (thymosin beta 10)
- FTH1 (ferritin heavy chain 1)
- RSF1 (remodeling and spacing factor 1)
- ATXN1 (ataxin 1)
- TM4SF1 (transmembrane 4 L six family member 1)
- PLOD2 (procollagen-lysine,2-oxoglutarate 5-dioxygenase 2)
- SVIL (supervillin)
- ABL2 (ABL proto-oncogene 2, non-receptor tyrosine kinase)
- AKAP13 (A-kinase anchoring protein 13)
- FMNL2 (formin like 2)
- MBNL1 (muscleblind like splicing regulator 1)
- SDC4 (syndecan 4)
- PNRC1 (proline rich nuclear receptor coactivator 1)
- BMPR2 (bone morphogenetic protein receptor type 2)
- CD44 (CD44 molecule (IN blood group))
- PRKCA (protein kinase C alpha)
- AHNAK (AHNAK nucleoprotein)
- TRIO (trio Rho guanine nucleotide exchange factor)
- BHLHE40 (basic helix-loop-helix family member e40)
- TPI1 (triosephosphate isomerase 1)
- SMAD3 (SMAD family member 3)
- DDX5 (DEAD-box helicase 5)
- OSMR (oncostatin M receptor)
- ZSWIM6 (zinc finger SWIM-type containing 6)
- SLC38A2 (solute carrier family 38 member 2)
- IMMP2L (inner mitochondrial membrane peptidase subunit 2)
- ENO2 (enolase 2)
- NCOR2 (nuclear receptor corepressor 2)
- SH3KBP1 (SH3 domain containing kinase binding protein 1)
- TIMP1 (TIMP metallopeptidase inhibitor 1)
- PRSS23 (serine protease 23)
- SERPINE2 (serpin family E member 2)
- SQSTM1 (sequestosome 1)
- TXNIP (thioredoxin interacting protein)
- FBXL7 (F-box and leucine rich repeat protein 7)
- EXOC4 (exocyst complex component 4)
- SEMA4B (semaphorin 4B)
- IGF2BP2 (insulin like growth factor 2 mRNA binding protein 2)
- DCBLD2 (discoidin, CUB and LCCL domain containing 2)
- IGF2BP3 (insulin like growth factor 2 mRNA binding protein 3)
- CALM1 (calmodulin 1)
- ASAP2 (ArfGAP with SH3 domain, ankyrin repeat and PH domain 2)
- SMURF2 (SMAD specific E3 ubiquitin protein ligase 2)
- RBM25 (RNA binding motif protein 25)
- HLA-B (major histocompatibility complex, class I, B)
- BCAR3 (BCAR3 adaptor protein, NSP family member)
- MAP3K20 (mitogen-activated protein kinase kinase kinase 20)
- UBE2E2 (ubiquitin conjugating enzyme E2 E2)
- ARID1B (AT-rich interaction domain 1B)
- RERE (arginine-glutamic acid dipeptide repeats)
- SERPINE1 (serpin family E member 1)
- ZMYND8 (zinc finger MYND-type containing 8)
- ZBTB38 (zinc finger and BTB domain containing 38)
- LMO7 (LIM domain 7)
- SSH2 (slingshot protein phosphatase 2)
- LRRFIP1 (LRR binding FLII interacting protein 1)
- LPP (LIM domain containing preferred translocation partner in lipoma)
- PYGL (glycogen phosphorylase L)
- AHNAK2 (AHNAK nucleoprotein 2)
- ENO1 (enolase 1)
- MAP1B (microtubule associated protein 1B)
- HNRNPU (heterogeneous nuclear ribonucleoprotein U)
- ZNF609 (zinc finger protein 609)
- RBM39 (RNA binding motif protein 39)
- ANKRD28 (ankyrin repeat domain 28)
- NAV3 (neuron navigator 3)
- ACTG1 (actin gamma 1)
- CAVIN1 (caveolae associated protein 1)
- ITGB5 (integrin subunit beta 5)
- FLNA (filamin A)
- PRRC2B (proline rich coiled-coil 2B)
- EGFR (epidermal growth factor receptor)
- HMGA2 (high mobility group AT-hook 2)
- NPEPPS (aminopeptidase puromycin sensitive)
- PRR16 (proline rich 16)
- VIM (vimentin)
- TCF12 (transcription factor 12)
- TBC1D8 (TBC1 domain family member 8)
- R3HDM2 (R3H domain containing 2)
- B2M (beta-2-microglobulin)
- NPAS2 (neuronal PAS domain protein 2)
- PLEK2 (pleckstrin 2)
- LRCH3 (leucine rich repeats and calponin homology domain containing 3)
- PMEPA1 (prostate transmembrane protein, androgen induced 1)
- CCDC50 (coiled-coil domain containing 50)
- PHF3 (PHD finger protein 3)
- SCLT1 (sodium channel and clathrin linker 1)
- RNF213 (ring finger protein 213)
- TAPBP (TAP binding protein)

Decreased expression (100):
NAMPT, SAMD4A, SLC2A3, POLR2A, ZC3HAV1, APLP2, TRA2A, GOLGA4, PABPC1, DTNA, AHCTF1, IGFBP3, SREK1, FNDC3A, SEC24A, COPB1, RBPJ, FNIP1, HELZ, KPNA4, HSP90AA1, HNRNPC, NUP58, SNX14, YAP1,
SCFD1, PICALM, SS18, XPO1, IFRD1, NBAS, BLTP1, ADAM10, UBA6, INSIG1, NAP1L1, KIF20B, KDM6A, MAP4K3, ENAH, PDIA3, CHD1, ANKRD37, TMEM123, ARF4, PIBF1, GFPT1, HSPA9, ZBTB10, COG5,
DCAF6, SGO2, FANCI, FAM13B, DHX15, AP2B1, AKAP12, MEF2A, PBX3, TBC1D15, CKAP5, CRLS1, RAPGEF2, RPS23, HNRNPA1, GLG1, TSC22D2, ANXA5, HNRNPA2B1, VPS13A, RAB6A, NEDD4L, NPM1, COLEC11, MCTP1,
MED17, ERLEC1, AGPAT5, HBP1, LMAN1, PGM3, GBE1, PNPLA8, ARID2, PPP2R5E, GOLT1B, SND1, KTN1, ZFC3H1, RABGEF1, SEC13, MDM4, HERC1, ANLN, RNMT, EIF3A, AVL9, ARHGAP26, KLHL28, EEA1

Set: Allantoin_SW 1271
Allantoin perturbation in SW 1271 cell line (Tahoe Therapeutics)
